Organism: Homo sapiens
Source: Harmonizome dataset LINCS L1000 CMAP Chemical Perturbation Consensus Signatures
Set type: small molecule perturbation
Association: gene-small molecule associations by differential expression of gene following small molecule perturbation
Measurement: gene expression by L1000 assay

Increased expression (230):
RPS27A RPS3A CLEC4A VDAC1 TPM1 FCER1A TRIM48 TSPYL1 TYRP1 TYR ZBTB24 CSF2RB RPS6KA5 FMO1 PLGRKT OCA2 FCGR2B RGS9 RAB32 ATM P2RY14 G3BP1 CNDP2 NDUFA1 BIRC3
RPL22 CTSC NAAA EOLA2-DT TFPI PTER CLEC7A CHIA CD1C CD86 GPR143 EBLN2 RPS15A ZBTB44 GTF3C3 NIT2 CD207 SCAF4 RPS29 HOXB2 BEST1 PPT2 GPR6 IDE RFX5
LCE2B ABCC4 ALOX5 POM121L2 MOXD1 BARD1 FCGR2A LRIG1 PMEL GUCY1A1 RPS21 PGRMC1 F13A1 GTF2A2 KPLCE TXN FRAS1 ELF5 PPCS EXPH5 LAMA1 CENPU ABI3BP RAB38 EGOT
MRPL40 PEX3 PTGS1 MCTP2 FBXW10B HIGD1A KYAT3 YWHAB CCN3 HERC3 AKR1C3 UBR7 PCTP VRK1 KLRB1 GFRA3 ARL5A ARPC2 ORC4 C11orf21 ARMCX5 EPN3 SLC68A1 KCNMB3 DHRS7
CASP4 CTSH UCHL3 FGL2 ANKRD28 KLRK1 SIPA1L1 GRM5 GNG10 EBNA1BP2 SLC38A6 CORIN SCTR NPY5R INTS14 RANBP17 SCCPDH DAB2 UBE2A EVC PSMD14 PPP2CA MLANA HLA-DMB MFF
PRKG2 SMNDC1 PTPRC AGMAT GSTCD SPIB ABCA12 UGP2 CCNO MICU2 SNX29 TMEM62 SLC35D2 CPA3 SLC45A2 ALCAM SLC5A4 POLE2 ADAM28 DRICH1 HTR3A SLC24A1 RAB40AL PGAP4 OLA1
ITGAM NPAT TLR2 TMPO HSD17B11 NCK1 PCLAF SLC46A3 CD8A SSX3 APOD LY6G6C KLRD1 FRMD4A TRIM66 FOXN3-AS2 CD1A OSTM1 TIMM23 CLDN10 PAX2 CTDSPL RLN2 KYNU FAM111A
PLCB1 PSMC1 METTL5 HLA-DMA ADCY7 DCTD MRAP C5orf15 ABCA4 PDYN AMOT PRPF18 HLA-DQB2 TRIO GALC ENOPH1 IL37 DCLRE1C TACSTD2 RRH CEP41 OGFRL1 ARF4 C1GALT1C1 ERAP2
RPL37 RALGPS2 MERTK BTF3 RASGRF1 PTGDR SLC30A9 ATP6V1C1 WHRN TEX10 PTPRM UQCRQ DYNLRB1 ARAP2 NDUFB1 VAMP8 TRIM32 TCTN3 ATOX1 CNOT7 EMP2 RACK1 RGS1 MADCAM1 ARHGAP15
MYOF PIR EPHA4 MUC1 RPL4

Decreased expression (245):
DMRT1, TNFAIP1, PAFAH1B1, SHISAL1, SREK1IP1, MTTP, ELAVL2, DENND5B, CYP3A4, HSD17B6, TAOK2, GCGR, FABP1, ITSN1, FKRP, RORB, CSF2, CHIT1, KCTD15, RND2, CERT1, NHLH2, PURG, SLC6A1, NRXN2,
AOC3, TAF7L, GRK6, GREM2, AICDA, SULT2A1, KDM1A, GABRA3, GNG4, GPR35, PREB, PRL, CDO1, ARHGAP35, UGT2B4, DENND2B, ABCG5, DNAJB5, MAP3K4, EEIG1, SLC8A2, ALDOB, KLHDC8A, PDE6H, UTF1,
CAMK2N1, CDK9, SEMG1, MAU2, TM4SF20, GADD45A, SNRNP200, KPTN, COL4A1, GATA4, XRCC6, ZNF407, AGGF1, CHRD, SPEG, CNN1, RGN, DNASE1, ASTN2, GUCY2C, PCYOX1, INSM1, LMO1, CWC25, DDX25,
GBP2, LMBR1L, C8B, CRHR1, SEMG2, NEUROD2, RALGDS, CELP, CDA, SMG6, AGXT, CLDN5, SUPT6H, ORAI2, ADAM15, KRT20, CLUH, DIXDC1, NR1I2, LPAR2, MPRIP, EEF2, UNC119B, HTR2A, CDH17,
IL12B, NEFH, RNF31, ACACB, SZRD1, THPO, IFNA2, SMTN, ETFB, CACNA1C, MUC13, PLA2G5, ST3GAL1, AVPR1A, BSG, TUBB2A, MUC3A, GID4, NR0B2, MYLK, HAO1, ARID5A, KCNG1, FSTL3, STAT2,
ITGA1, STAT3, PCDHGA1, NR1I3, RASSF8, UBE3C, RHCG, C9, STIM1, ACOT11, TSPAN2, ITGA5, ACD, LSM14B, ALAS1, LMOD1, HBE1, CYP2C19, SND1, ISG20L2, RBM42, APLP1, CBLN1, RRP12, CLSTN2,
FEZF2, PIP4K2B, CHGA, MLEC, CYP3A43, NID1, ZNF204P, TRPC4, RABEP1, CPSF4, ATP8B2, GLG1, EPHX2, SLC27A5, RNF121, CD81, TAC3, SSBP3, MAP1B, TUFM, TTR, TESK1, LPA, FCN3, LEFTY1,
MARCKSL1, ACSM5, ATP5F1D, ZYX, GRK5, FERMT2, CCDC85B, ANTXR1, B3GALT2, CSPG5, IGFBP1, COL4A2, NDRG1, SLC22A3, ILF3, GCKR, WNT2B, ZFP36, MINK1, NPTXR, F12, RDH5, CYP1A2, TAF1B, MIR9-1HG,
TCEAL2, AKR1D1, HPR, SNN, PVR, TXNL4B, ZNF669, TIMP4, CRYBG2, ASGR1, CHST3, TCEA2, KIF5C, XYLT1, OPCML, GLRA3, RASL10A, EGFL7, SMG7-AS1, FURIN, VPS51, TULP2, RARA, ANAPC2, EIF4G1,
PDLIM7, CNGB1, LTA, SGCG, ASS1, SERPIND1, CSNK1D, KLF7, CYP3A7, CACNA2D1, TMEM214, FPGS, SCMH1, CRMP1, GGCX, SLC38A4, ZNF471, SOCS7, SPO11, NEUROD1

Gene set: BRD-K07431402
